Organism: Homo sapiens
Source: Enrichr library LINCS L1000 Chem Pert Consensus Sigs
Set type: genes differentially expressed after treatment with a drug or compound
Resource: https://maayanlab.cloud/sigcom-lincs/#/Download

Up-regulated or higher (245):
ABHD11, ACOX2, ADCY1, ADGRF5, AGTR1, AKAP12, ARHGDIB, ARHGEF3, ARNT2, ATAD2, AURKB, BCAM, BIK, BIRC5, BPHL, BUB1, C2CD5, CA12, CAMTA1, CARMIL1, CASP10, CBX3, CCDC47, CCDC86, CCL20,
CCNA2, CCR2, CD4, CD7, CD74, CD84, CDC45, CDC7, CDCP1, CDHR1, CFB, CHGB, CITED2, CLASP2, CLGN, CNOT3, COL1A2, COL6A3, COQ2, CP, CPS1, CSGALNACT1, CTSS, CUL4B, CXCL1,
CXCL2, CXCL5, CYCS, DACH1, DCLK1, DCT, DCX, DDAH1, DEGS1, DLK1, DNAJC12, DOCK10, DPYD, DPYSL3, DTL, EIF3B, EIF3D, EIF5A, ENC1, ENO2, EPS8, ERBB3, ERBB4, EVI2A, EXT1,
FAM216A, FAR2, FCGR2A, FGA, FGG, FKBP1A, FKBP4, FOXM1, FXYD2, FXYD5, FYB1, GALNT14, GNAS, GNG4, GPM6A, GRIA2, GTPBP8, HAL, HAS2, HLA-DQA1, HPCAL1, HPN, IFRD2, IGFBP1, IKZF1,
IL6R, IL7R, INPP5A, KCNS3, KIF20A, KIF4A, KLHDC3, KLHL9, KYNU, L1CAM, LAMC1, LGALS3BP, LMNB1, LMNB2, LRIG1, MAOA, MBNL1, MCAT, MCM6, MEIS2, MEST, MLF2, MLLT3, MLPH, MRPL3,
MRPS35, MSMB, MYOF, MYRF, NBEA, NCAM1, NDFIP1, NEFM, NEK2, NELL2, NETO2, NID2, NKX3-1, NME6, NMU, NR4A2, NREP, NRGN, NRP1, NSG2, NTRK2, NUP50, NUSAP1, NVL, ODC1,
P3H2, P4HB, PARD3, PCLO, PCP4, PDE4B, PDLIM3, PDZK1IP1, PDZRN3, PEG10, PHB2, PIEZO1, PIP, PKM, PLAC8, PLAT, PLIN2, PLK1, PLK2, PLP1, PLXNB2, PNMA2, POLD2, POLG2, PON3,
PRAME, PRC1, PRKACB, PRKAR2B, PRKCA, PRKCSH, PSRC1, PTGES, RAB27A, RANBP1, RBM3, RCBTB2, RFC2, RGS10, RHOBTB3, RIPK4, RNF144A, RPN2, RRM1, RRS1, RTN1, RTN3, S100A8, SEMA3C, SH3BGRL3,
SHTN1, SLC25A14, SMAD1, SMC1A, SNAP25, SPDL1, SPP1, SPRY1, SPTAN1, SRD5A1, SRM, ST13, ST18, STC1, STUB1, TAGLN2, TARBP1, TEAD4, TFPI2, TGM2, THOC5, TIMM9, TM4SF1, TMEM158, TMSB15A,
TPM4, TRIB2, TRIP13, TRMT5, TSPAN4, TTLL12, UBE2C, UBE2J1, UBE2M, UBP1, VCAN, VEGFC, WASF3, WT1, WWC1, XRCC6, YWHAE, YWHAH, ZNF217, ZWINT

Down-regulated or lower (246):
ABCA5, ABCA8, ABCB1, ACAT2, ADA, ADGRG2, ADIRF, ADO, AHNAK2, AKR1C3, ALDH1A1, AMDHD2, ANO1, ANXA1, ANXA3, ANXA5, APOD, ARAP2, ARHGAP25, ASMTL, ASNS, ASS1, ASXL2, ATF3, ATP11B,
B4GALT4, BAMBI, BANK1, BBOX1, BDH2, BHLHE41, BPGM, BTG1, BTG2, CA2, CALML4, CAMP, CCN2, CD52, CD59, CDKN1A, CEACAM6, CEACAM8, CFLAR, CHAC1, CIAO3, CLC, CLIC3, CLU, COL11A1,
COL5A2, COL9A3, COMP, COX6A1, COX7A1, CPA3, CRIP1, CRISP3, CSF2RB, CST3, CTSH, CTSK, CXCL14, CYB5R2, CYP3A5, CYP4B1, DAXX, DDIT3, DDIT4, DDX3Y, DEFA4, DENND2D, DNAJB9, DSG3, ECM1,
EDN3, EGR2, EIF1AY, ELANE, ELOB, FABP4, FADS3, FCGRT, FGFR3, FKBP1B, FOXF1, FOXO4, G0S2, GALNT3, GATA2, GCH1, GPC4, GPR137B, GPX2, GSN, GSTA1, GSTP1, HERPUD1, HOPX, HOXA5,
HPGD, HPRT1, HSPA8, HTATIP2, ID3, IDS, IFI27, IFI6, IFIT1, IL1R1, ISG15, KCNJ15, KDM5D, KHDRBS3, KLF5, KLF6, KLHL2, KLK10, KRT13, KRT14, KRT16, KRT20, KRT23, KRT5, KRT6A,
KRT6B, LGALS3, LGALS4, LTF, LY6D, MAFB, MAP1LC3B, MAPK13, MATN2, MERTK, MEX3C, MFAP3L, MGP, MGST3, MKNK2, MME, MMP10, MPO, MRC2, MSRA, MSX1, MTCL1, MX1, NADSYN1, NFE2L1,
NPC2, OLFM4, OLFML3, P2RY14, PAMR1, PAN2, PAX5, PCK2, PERP, PHF11, PIP4K2C, PIP5K1B, PIR, PLAAT3, PLBD1, PLCG2, PLEKHM1, PLLP, PLS1, PMAIP1, PRR5L, PSAT1, PTCH1, PTPRCAP, PTPRE,
PTPRN2, RAB29, RARRES2, RASSF2, RBP1, RGCC, RPS4Y1, RPS6KA2, RRAGC, RSRP1, RUNX3, S100A2, S100P, SCGB1D2, SCGB2A1, SCGB2A2, SCPEP1, SEL1L3, SELENOP, SERPINA1, SERPINA5, SERPINB5, SERPINF1, SERPING1, SFRP4,
SLC1A1, SLC1A4, SLC30A1, SLC38A1, SLC38A2, SLC7A11, SLC7A5, SORBS3, SORL1, SPARCL1, SPATA2L, SPINK1, SPINK2, SPRR3, SQSTM1, ST6GALNAC2, STAG3, STC2, STIMATE, STK10, SWAP70, TBX3, TCL1A, TCN1, TFEB,
TFF3, TGFBR2, TMEM47, TMT1A, TNFAIP6, TNNC1, TP63, TPBG, TRIM22, TRIM29, TSC22D3, TSPAN13, TUBA1A, UFM1, UGT2B17, VAMP1, WIPI1, WLS, XBP1, ZBED1, ZFC3H1

Gene set: Epirizole
